Organism: Homo sapiens
Source: Enrichr library LINCS L1000 Chem Pert
Set type: genes differentially expressed after treatment with a drug or compound
Resource: https://clue.io/

Up-regulated or higher (73):
- PHKB (phosphorylase kinase regulatory subunit beta)
- ATP6V0E1 (ATPase H+ transporting V0 subunit e1)
- NPHP4 (nephrocystin 4)
- DNAJC6 (DnaJ heat shock protein family (Hsp40) member C6)
- TERF2 (telomeric repeat binding factor 2)
- ARHGEF16 (Rho guanine nucleotide exchange factor 16)
- CEBPD (CCAAT enhancer binding protein delta)
- CDC14A (cell division cycle 14A)
- C11orf71 (chromosome 11 open reading frame 71)
- AMDHD2 (amidohydrolase domain containing 2)
- PRCP (prolylcarboxypeptidase)
- BHLHE40 (basic helix-loop-helix family member e40)
- EMC7 (ER membrane protein complex subunit 7)
- TM9SF2 (transmembrane 9 superfamily member 2)
- DERA (deoxyribose-phosphate aldolase)
- ITGB3 (integrin subunit beta 3)
- LINC00472 (long independently transcribed non-coding RNA 472)
- GCAT (glycine C-acetyltransferase)
- ADAM11 (ADAM metallopeptidase domain 11)
- B9D2 (B9 domain containing 2)
- KBTBD11 (kelch repeat and BTB domain containing 11)
- ALOX5AP (arachidonate 5-lipoxygenase activating protein)
- PSMD9 (proteasome 26S subunit, non-ATPase 9)
- ATXN2L (ataxin 2 like)
- ARHGEF17 (Rho guanine nucleotide exchange factor 17)
- COLQ (collagen like tail subunit of asymmetric acetylcholinesterase)
- CBLL1 (Cbl proto-oncogene like 1)
- TMEM230 (transmembrane protein 230)
- PUF60 (poly(U) binding splicing factor 60)
- NOS3 (nitric oxide synthase 3)
- FAM182B (family with sequence similarity 182 member B)
- AGK (acylglycerol kinase)
- CAPN10 (calpain 10)
- LAMA2 (laminin subunit alpha 2)
- VAV3 (vav guanine nucleotide exchange factor 3)
- ATP2C1 (ATPase secretory pathway Ca2+ transporting 1)
- PTK2B (protein tyrosine kinase 2 beta)
- ALDH6A1 (aldehyde dehydrogenase 6 family member A1)
- NR2F6 (nuclear receptor subfamily 2 group F member 6)
- ENPP1 (ectonucleotide pyrophosphatase/phosphodiesterase 1)
- NNT (nicotinamide nucleotide transhydrogenase)
- CLIP1 (CAP-Gly domain containing linker protein 1)
- RAE1 (ribonucleic acid export 1)
- APAF1 (apoptotic peptidase activating factor 1)
- ATF4 (activating transcription factor 4)
- COL16A1 (collagen type XVI alpha 1 chain)
- FDFT1 (farnesyl-diphosphate farnesyltransferase 1)
- CXCL5 (C-X-C motif chemokine ligand 5)
- APOE (apolipoprotein E)
- ULBP1 (UL16 binding protein 1)
- PRAF2 (PRA1 domain family member 2)
- ZWINT (ZW10 interacting kinetochore protein)
- CCT6A (chaperonin containing TCP1 subunit 6A)
- PTGDR (prostaglandin D2 receptor)
- CDC14B (cell division cycle 14B)
- RAC2 (Rac family small GTPase 2)
- NRF1 (nuclear respiratory factor 1)
- DPM2 (dolichyl-phosphate mannosyltransferase subunit 2, regulatory)
- DCAF11 (DDB1 and CUL4 associated factor 11)
- PNLIPRP2 (pancreatic lipase related protein 2 (gene/pseudogene))
- COA1 (cytochrome c oxidase assembly factor 1)
- MAP2K5 (mitogen-activated protein kinase kinase 5)
- ST3GAL6 (ST3 beta-galactoside alpha-2,3-sialyltransferase 6)
- ANKMY1 (ankyrin repeat and MYND domain containing 1)
- GTF2H3 (general transcription factor IIH subunit 3)
- POP4 (POP4 ribonuclease P/MRP subunit)
- CCDC59 (coiled-coil domain containing 59)
- CEP76 (centrosomal protein 76)
- BIN1 (bridging integrator 1)
- COL1A1 (collagen type I alpha 1 chain)
- H2BC8 (H2B clustered histone 8)
- HLA-DRA (major histocompatibility complex, class II, DR alpha)
- COL10A1 (collagen type X alpha 1 chain)

Down-regulated or lower (39):
- G3BP1 (G3BP stress granule assembly factor 1)
- HOXA10 (homeobox A10)
- CES2 (carboxylesterase 2)
- CCND3 (cyclin D3)
- COBLL1 (cordon-bleu WH2 repeat protein like 1)
- HSP90AB1 (heat shock protein 90 alpha family class B member 1)
- DPY19L2P2 (DPY19L2 pseudogene 2)
- TIMM9 (translocase of inner mitochondrial membrane 9)
- AGGF1 (angiogenic factor with G-patch and FHA domains 1)
- CDK10 (cyclin dependent kinase 10)
- ADH5 (alcohol dehydrogenase 5 (class III), chi polypeptide)
- H3C11 (H3 clustered histone 11)
- DPP6 (dipeptidyl peptidase like 6)
- ABHD2 (abhydrolase domain containing 2, acylglycerol lipase)
- MELK (maternal embryonic leucine zipper kinase)
- EHBP1 (EH domain binding protein 1)
- BMP1 (bone morphogenetic protein 1)
- SESN1 (sestrin 1)
- VPS51 (VPS51 subunit of GARP complex)
- DNPH1 (2'-deoxynucleoside 5'-phosphate N-hydrolase 1)
- HSPH1 (heat shock protein family H (Hsp110) member 1)
- TNIP1 (TNFAIP3 interacting protein 1)
- CXCL2 (C-X-C motif chemokine ligand 2)
- CENPC (centromere protein C)
- ATP8B2 (ATPase phospholipid transporting 8B2)
- NR2C2 (nuclear receptor subfamily 2 group C member 2)
- BZW1 (basic leucine zipper and W2 domains 1)
- KNOP1 (lysine rich nucleolar protein 1)
- CCNL2 (cyclin L2)
- IGHM (immunoglobulin heavy constant mu)
- EED (embryonic ectoderm development)
- AKTIP (AKT interacting protein)
- GNG5 (G protein subunit gamma 5)
- KCNJ12 (potassium inwardly rectifying channel subfamily J member 12)
- ALX4 (ALX homeobox 4)
- FAT1 (FAT atypical cadherin 1)
- ZMYM2 (zinc finger MYM-type containing 2)
- GAR1 (GAR1 ribonucleoprotein)
- NREP (neuronal regeneration related protein)

Gene list: CPC006 PC3 6H-BRD-K12184916-0.63
